Organism: Homo sapiens
Source: Harmonizome dataset Tahoe Therapeutics Tahoe 100M Perturbation Atlas
Set type: drug perturbation
Association: gene-drug perturbation associations by differential expression of gene following drug perturbation
Measurement: gene expression by RNA-seq

Increased expression (100):
HSP90B1, HSPA5, OGA, DSCAM, NAMPT, PDIA3, CANX, ITPKC, CALR, PIK3C2A, SBF2, PDIA4, KDM3A, TNFRSF10B, TAF1D, AHNAK, GFPT1, NECTIN2, GOLGA4, PLAUR, PAN3, MBNL2, ARHGEF12, RAB1A, USP3,
P4HB, GARS1, ARID4B, UBE2B, RLF, TRA2A, RBM39, JMJD1C, KMT2C, DNAJC3, EIF1, LSM14A, PTPN12, ZMYM2, TXNRD1, PUM2, RB1CC1, CALU, RICTOR, ZNF292, PPP6R3, NF1, RAD21, RABGEF1, ZFR,
BTBD9, RAB6A, TMTC2, COG5, KMT2E, HYOU1, HELZ, NAP1L1, NUP58, THOC2, RPS3, FAM13A, CYP1B1, ARL6IP1, HNRNPA2B1, MKLN1, BIRC6, TAF15, VIM, FN1, HNRNPH1, JMY, PSME4, RHEB, PNISR,
MARCHF6, XPO1, SLC7A11, ARHGAP12, PRRC2C, WAC, CDK8, MATR3, NCKAP1, EEF2, ESRP1, EFR3A, CSNK1A1, RBPJ, CCNC, EPRS1, MAL2, FBXO42, AFTPH, ZDHHC20, HSPA9, STK24, RPS27A, EIF4G2, NFE2L2

Decreased expression (100):
- LMO7 (LIM domain 7)
- CYP3A5 (cytochrome P450 family 3 subfamily A member 5)
- KRT20 (keratin 20)
- MYH14 (myosin heavy chain 14)
- FTH1 (ferritin heavy chain 1)
- ATP1B1 (ATPase Na+/K+ transporting subunit beta 1)
- FRY (FRY microtubule binding protein)
- LAMA4 (laminin subunit alpha 4)
- CD55 (CD55 molecule (Cromer blood group))
- TJP1 (tight junction protein 1)
- FOSB (FosB proto-oncogene, AP-1 transcription factor subunit)
- SMAD3 (SMAD family member 3)
- ZSWIM6 (zinc finger SWIM-type containing 6)
- GAPDH (glyceraldehyde-3-phosphate dehydrogenase)
- TNFRSF21 (TNF receptor superfamily member 21)
- EGR1 (early growth response 1)
- SERPINA1 (serpin family A member 1)
- ABTB2 (ankyrin repeat and BTB domain containing 2)
- PTPRK (protein tyrosine phosphatase receptor type K)
- BAIAP2L1 (BAR/IMD domain containing adaptor protein 2 like 1)
- LDHA (lactate dehydrogenase A)
- GMDS (GDP-mannose 4,6-dehydratase)
- LYZ (lysozyme)
- POTEF (POTE ankyrin domain family member F)
- MMP7 (matrix metallopeptidase 7)
- FNDC3B (fibronectin type III domain containing 3B)
- KRT19 (keratin 19)
- POF1B (POF1B actin binding protein)
- ERRFI1 (ERBB receptor feedback inhibitor 1)
- PRR5L (proline rich 5 like)
- TMEM123 (transmembrane protein 123)
- PITPNC1 (phosphatidylinositol transfer protein cytoplasmic 1)
- SLC45A4 (solute carrier family 45 member 4)
- PLOD2 (procollagen-lysine,2-oxoglutarate 5-dioxygenase 2)
- S100A10 (S100 calcium binding protein A10)
- TRIB1 (tribbles pseudokinase 1)
- TMEM65 (transmembrane protein 65)
- NDRG1 (N-myc downstream regulated 1)
- ETV6 (ETS variant transcription factor 6)
- PPARD (peroxisome proliferator activated receptor delta)
- LOC102724023 (glutamine amidotransferase class 1 domain containing 3B)
- ANXA2 (annexin A2)
- MYO5B (myosin VB)
- EEPD1 (endonuclease/exonuclease/phosphatase family domain containing 1)
- ASPH (aspartate beta-hydroxylase)
- DIAPH2 (diaphanous related formin 2)
- SLC38A2 (solute carrier family 38 member 2)
- MACC1 (MET transcriptional regulator MACC1)
- GAREM1 (GRB2 associated regulator of MAPK1 subtype 1)
- TMSB10 (thymosin beta 10)
- PGK1 (phosphoglycerate kinase 1)
- LOC112694756 (uncharaterized LOC112694756)
- SGMS2 (sphingomyelin synthase 2)
- TM4SF4 (transmembrane 4 L six family member 4)
- CTBP2 (C-terminal binding protein 2)
- SNTB1 (syntrophin beta 1)
- MARCHF3 (membrane associated ring-CH-type finger 3)
- PKM (pyruvate kinase M1/2)
- EPB41L5 (erythrocyte membrane protein band 4.1 like 5)
- NTN4 (netrin 4)
- FAT1 (FAT atypical cadherin 1)
- RASEF (RAS and EF-hand domain containing)
- PCED1B (PC-esterase domain containing 1B)
- RNF213 (ring finger protein 213)
- AGAP1 (ArfGAP with GTPase domain, ankyrin repeat and PH domain 1)
- PLK2 (polo like kinase 2)
- B4GALT5 (beta-1,4-galactosyltransferase 5)
- JUN (Jun proto-oncogene, AP-1 transcription factor subunit)
- DST (dystonin)
- HIVEP1 (HIVEP zinc finger 1)
- GCNT3 (glucosaminyl (N-acetyl) transferase 3, mucin type)
- EMP1 (epithelial membrane protein 1)
- ARHGAP32 (Rho GTPase activating protein 32)
- TRPS1 (transcriptional repressor GATA binding 1)
- NCEH1 (neutral cholesterol ester hydrolase 1)
- PGCKA1 (PDCD10 and GCKIII kinases associated 1)
- KRT18 (keratin 18)
- CAPN8 (calpain 8)
- LIMA1 (LIM domain and actin binding 1)
- PDLIM5 (PDZ and LIM domain 5)
- ERN1 (endoplasmic reticulum to nucleus signaling 1)
- IGF2BP2 (insulin like growth factor 2 mRNA binding protein 2)
- S100A6 (S100 calcium binding protein A6)
- MCU (mitochondrial calcium uniporter)
- NAALADL2 (N-acetylated alpha-linked acidic dipeptidase like 2)
- SPDYA (speedy/RINGO cell cycle regulator family member A)
- SLC6A8 (solute carrier family 6 member 8)
- CA12 (carbonic anhydrase 12)
- EXT1 (exostosin glycosyltransferase 1)
- ABHD2 (abhydrolase domain containing 2, acylglycerol lipase)
- KLF3 (KLF transcription factor 3)
- INTS6 (integrator complex subunit 6)
- AKAP13 (A-kinase anchoring protein 13)
- HIVEP2 (HIVEP zinc finger 2)
- MECOM (MDS1 and EVI1 complex locus)
- GSN (gelsolin)
- ZMYND8 (zinc finger MYND-type containing 8)
- GNPDA1 (glucosamine-6-phosphate deaminase 1)
- TBC1D8 (TBC1 domain family member 8)
- SOX4 (SRY-box transcription factor 4)

Gene list: Benztropine (mesylate)_HT-29
Benztropine (mesylate) perturbation in HT-29 cell line (Tahoe Therapeutics)
